Organism: Homo sapiens
Source: Enrichr library HDSigDB Human 2021
Set type: gene signatures collected for Huntington's disease research
Resource: https://www.hdinhd.org/

Genes (1325):
AAGAB, AARS1, AARSD1, AASDH, ABAT, ABCA3, ABCA7, ABCB10, ABCB8, ABCB9, ABCC1, ABCC10, ABCC4, ABCC8, ABCC9, ABCD3, ABHD15, ABHD17C, ABHD2, ABHD6, ABLIM1, ABLIM2, ABRACL, ABTB2, ACAA2,
ACACB, ACAD11, ACADM, ACBD4, ACKR3, ACO1, ACOT1, ACOT11, ACOT2, ACOT7, ACOX3, ACP6, ACSF3, ACSL1, ACSS1, ACSS2, ACTC1, ACTN2, ACTR8, ACY3, ACYP2, ADAMTS15, ADAMTS3, ADAMTS7, ADAMTSL4,
ADCK1, ADCY5, ADCY6, ADCY9, ADGRA1, ADGRB2, ADGRL1, ADH5, ADIPOR1, ADK, ADORA1, ADPGK, ADPRH, ADPRHL1, ADRA1A, ADRA1B, ADSS1, AGFG2, AGK, AGL, AGTR1, AHDC1, AIFM2, AIG1, AJM1,
AK2, AK4, AK4P3, ALAD, ALG3, ALG6, ALKBH7, ALPK3, AMACR, AMIGO1, AMIGO3, ANAPC5, ANGPTL3, ANGPTL6, ANK1, ANK3, ANKH, ANKRD9, ANKS1A, ANTKMT, ANXA11, AOX1, AP1G2, AP1S1, AP3S2,
AP5S1, APBB1, APC2, AREL1, ARFGAP3, ARFGEF2, ARHGAP20, ARHGAP26, ARHGAP44, ARHGAP9, ARHGDIG, ARHGEF10L, ARHGEF19, ARHGEF7, ARHGEF9, ARL2, ARMC9, ARMH4, ART1, ART5, AS3MT, ASAP3, ASB10, ASB11, ASB14,
ASB15, ASB2, ASB5, ASF1B, ASPSCR1, ASRGL1, ATCAY, ATF6, ATG10, ATIC, ATP11A, ATP13A2, ATP1A1, ATP5F1A, ATP5F1E, ATP5F1EP2, ATP5MC3, ATP5MG, ATP5MGL, ATP6V0A2, ATP8B5P, ATP9A, ATPAF1, ATRNL1, AUH,
AVEN, B3GLCT, BAHCC1, BAIAP2L1, BAMBI, BANF1, BBS1, BCAM, BCDIN3D, BCKDHB, BCL11B, BCL9, BDH1, BEST3, BEX4, BIK, BIN3, BLCAP, BLOC1S5, BORCS7, BRI3BP, BRWD1, BTBD6, BTBD9, BZW2,
CA14, CACNA1C, CACNA1G, CACNA1S, CACNB1, CACNB2, CAGE1, CALY, CAMK2A, CAMK2D, CAND2, CAPN1, CAPN5, CAPRIN2, CARD19, CARMIL3, CASP6, CASTOR1, CATSPER2, CATSPERG, CAVIN4, CBLN3, CBX3, CCDC141, CCDC9,
CCDC9B, CCND2, CCND3, CCNDBP1, CCNI, CCNJL, CCNQ, CCRL2, CD28, CDC42EP3, CDH13, CDH16, CDH2, CDH24, CDH4, CDK2, CDK5RAP1, CDS2, CELSR1, CELSR2, CENPA, CENPX, CEP131, CEP68, CEP78,
CEP85, CERK, CES1, CES1P1, CFAP20DC, CHCHD3, CHCHD6, CHRDL1, CHRM2, CHST3, CIAPIN1, CIDEA, CIMAP1C, CISD2, CISD3, CITED2, CLCN1, CLCN4, CLEC2D, CLEC4F, CLIC4, CLIC5, CLSTN1, CMAS, CMSS1,
CNGA3, CNNM1, CNTN2, COA7, COIL, COL11A2, COL4A5, COLGALT2, COMMD10, COMMD2, COPRS, COQ10A, COQ2, COQ7, COQ8A, CORIN, CORO6, COX10, COX14, COX16, COX19, COX7A2, COX7A2P2, CPEB3, CPN2,
CPPED1, CPT1A, CPT1B, CRACR2A, CRADD, CRHR2, CRIP2, CRIP3, CROCC, CROT, CRYAB, CSDC2, CSRP3, CSTF2, CTNNAL1, CTNNB1, CUEDC1, CUL9, CUTC, CUX1, CUX2, CXCR1, CXCR2, CXCR4, CYB561D2,
CYB5B, CYB5R3, CYP11A1, CYP2B6, CYP2D6, CYP2D7, CYP46A1, DAAM2, DAG1, DAND5, DARS2, DBT, DCAF11, DCLRE1A, DCPS, DCTN6, DCUN1D2, DDC, DDO, DDT, DDTL, DENND1A, DENND4B, DGAT2, DGLUCY,
DGUOK, DHCR7, DHDDS, DHDH, DHRS11, DHRS3, DHRS7, DHRS7C, DIP2C, DIS3L2, DLX5, DNAAF5, DNAAF9, DNAJC15, DNAJC30, DNMT1, DNPEP, DOCK8, DOK7, DONSON, DPF3, DPH3, DPH3P1, DPYSL4, DROSHA,
DTD1, DTNA, DUS2, DUSP10, DUSP18, DUSP23, DYM, DYNC2I2, DYNLT2B, DYRK2, DYSF, E2F8, EBF1, EBF3, EBP, ECH1, ECHDC3, ECI1, EDNRA, EFNB3, EGFL8, EGLN1, EGLN3, EHBP1L1, EHD4,
EIF4EBP1, EIF4G3, EIF5A2, ELP1, EML1, ENDOG, ENGASE, ENO3, ENTPD4, ENTPD5, EPHA4, EPHB1, EPHX2, EPM2A, EPOR, EPS8L2, ERMP1, ESRRA, ESRRB, ESRRG, ETHE1, EVL, EXTL1, EXTL2, FAAP100,
FABP3, FADS3, FADS6, FAF1, FAHD1, FAM110B, FAM131C, FAM151A, FAM78A, FANCA, FASTK, FBLIM1, FBP2, FBXL4, FBXO21, FBXO40, FBXW4, FBXW8, FCGRT, FDFT1, FEM1A, FGD3, FGF13, FGF16, FGFRL1,
FHIP1A, FHL1, FHL2, FHOD3, FIGN, FITM1, FITM2, FKBP11, FKBP6, FLAD1, FMN1, FMO5, FNDC5, FRMD5, FSD2, FUOM, FURIN, FXYD1, FYCO1, FZD7, G3BP2, GAL3ST3, GALM, GALNT2, GATA6,
GBX2, GCOM1, GDPD1, GDPD5, GFOD1, GGACT, GGNBP1, GINS4, GIPC1, GJD3, GLB1, GLB1L2, GLE1, GLUL, GNA12, GNAI1, GNAO1, GNB3, GNB5, GNG13, GNPAT, GOT1, GPAM, GPD1, GPHN,
GPR137, GPR157, GPR158, GPR19, GPR20, GPSM1, GPT, GPT2, GRAMD1B, GRAMD2B, GRB14, GRIN2C, GRIN2D, GRM1, GRTP1, GSDMA, GSTM1, GSTM2, GSTM3, GSTM5, GTF2I, GTF2IRD2, GTF2IRD2B, GYPC, GYS1,
H1-0, H1-4, H6PD, HACD1, HACL1, HACL2, HCFC1R1, HCN2, HCN4, HCST, HDAC3, HDAC8, HDLBP, HEATR3, HEATR5A, HEBP1, HELB, HEMK1, HEMK2, HERPUD1, HEXD, HIGD1A, HIRA, HK2, HLF,
HOPX, HR, HSD17B4, HSPB7, HTRA1, HTRA3, IAH1, IARS2, IDH2, IDH3A, IFRD2, IFT140, IFT172, IFT70A, IFT70B, IFT81, IGDCC4, IGF2R, IGSF3, IL15RA, IL22RA1, IL7R, IMP3, IMPA1, IMPA2,
INO80C, INSIG1, INSR, INSYN1, INTS4, INTS7, INTU, IQCJ-SCHIP1, IQGAP2, IRS1, ISYNA1, ITFG2, ITGA9, ITGB1BP1, ITGB1BP2, ITPA, ITPRIP, JPH1, JRK, KANK2, KCNA7, KCNC1, KCND2, KCNH2, KCNIP2,
KCNJ11, KCNJ12, KCNJ18, KCNJ3, KCNJ4, KCNJ5, KCNK3, KCNN1, KCNN2, KCNQ1, KCNV2, KCTD2, KHDRBS3, KHK, KIAA0319L, KIAA1549L, KIF16B, KIF19, KIFC3, KLF15, KLHDC10, KLHDC8A, KLHL31, KLHL38, KMT5C,
KRABD3, KREMEN1, KRT10, L3HYPDH, LAGE3, LAMA5, LAMB3, LARGE1, LDHA, LDHB, LENEP, LEP, LEPROTL1, LGALS4, LHFPL6, LHPP, LIAS, LIMCH1, LIMD1, LINGO3, LIPC, LIPE, LIPT1, LIX1, LMAN2L,
LMO2, LMO4, LMO7, LMOD3, LONP2, LPCAT3, LPL, LRP1B, LRRC1, LRRC10, LRRC14B, LRRC15, LRRC2, LRRC20, LRRC3B, LRRK1, LRRN4CL, LRTM1, LYNX1, LYNX1-SLURP2, LYRM9, LZTS3, MAD2L2, MAGED2, MAGIX,
MAL, MAN1C1, MAN2A2, MAN2B1, MAN2C1, MANBA, MAP10, MAP1LC3A, MAP3K21, MAP3K4, MAP3K5, MAPK10, MAPK14, MAPK4, MAPKAPK2, MAPT, MARCHF6, MARS2, MAST2, MAVS, MCCC2, MCOLN1, MCRIP2, MCRS1, MDH1,
MED24, MEF2C, METAP1D, METRNL, METTL15, METTL15P1, METTL17, MFAP3L, MFHAS1, MFN2, MGAT4B, MGAT5, MGRN1, MGST3, MICAL3, MIF4GD, MIGA2, MINDY4, MITF, MLST8, MLXIPL, MLYCD, MMD, MNAT1, MORN2,
MOSPD3, MOV10L1, MPC1, MPDU1, MPI, MPLKIP, MPPE1, MPST, MPV17, MRGPRE, MRPL3, MRPL44, MRPL58, MRPS35, MSANTD3, MSH3, MTAP, MTCH1, MTFP1, MTFR1L, MTHFD1, MTTP, MTUS2, MYADM, MYH13,
MYH6, MYH7B, MYH8, MYL4, MYL7, MYLK3, MYO5C, MYOC, MYOM1, MYORG, MYOT, MYZAP, MZT1, NAALADL1, NADK2, NAGK, NAP1L4, NARF, NAT1, NAT2, NCEH1, NDRG2, NDST1, NDUFB8, NDUFC2,
NDUFC2-KCTD14, NDUFS6, NEBL, NECTIN2, NEK9, NELFCD, NEO1, NEURL2, NHLRC1, NIPA1, NIPAL3, NIPSNAP2, NIT1, NKAPL, NLRX1, NMNAT3, NOTCH4, NPC1, NPEPL1, NPHP1, NPRL3, NPY, NQO1, NR0B2, NR1H3,
NR2F1, NR3C2, NSUN4, NT5C1A, NT5DC2, NTN1, NUDT16, NUDT4, NUDT6, NUDT7, NUP210, NUP93, OAZ2, OBI1, OCEL1, OGDHL, OLFML2B, ONECUT2, OPLAH, ORM1, ORM2, ORMDL1, OSBP2, OSBPL3, OSBPL6,
OSGEP, OXSM, P2RX4, P2RY1, P2RY2, P3H4, PACRGL, PACSIN2, PADI2, PAK5, PALLD, PAM, PAMR1, PANK1, PANK4, PAQR4, PAQR7, PAQR9, PARP1, PARVB, PBX1, PCBD2, PCDHGA10, PCP4L1, PDCD2L,
PDE1B, PDE3A, PDE4A, PDE4D, PDE7B, PDK1, PDLIM3, PDLIM4, PDLIM5, PDP2, PDPR, PDZRN3, PEDS1, PEDS1-UBE2V1, PELI2, PERM1, PEX11A, PEX26, PEX7, PFKFB1, PFKL, PFKM, PGAP3, PGAP4, PGAP6,
PGM1, PGM5, PHACTR3, PHC1, PHF24, PHF7, PHLDB1, PHOSPHO1, PHPT1, PHTF2, PHYHD1, PHYHIP, PI4K2A, PIEZO2, PIGO, PIGQ, PIP5K1B, PIRT, PKD2L2, PKDREJ, PKN3, PLCD3, PLEKHA6, PLEKHB2, PLEKHF1,
PLIN3, PLIN4, PLIN5, PLN, PLXNA4, PLXNB1, PNLIPRP1, PNPLA7, POLD1, POLD2, POLN, POLR2M, POLR3H, POMK, PPARA, PPARGC1B, PPIF, PPIP5K1, PPIP5K2, PPM1J, PPM1L, PPM1M, PPP1R12B, PPP1R14B, PPP1R3C,
PPP3CC, PPT2, PPTC7, PRAG1, PRDM13, PRICKLE1, PRICKLE3, PRKACA, PRKAR1B, PRKCA, PRKCE, PRKN, PRODH, PROX1, PRPF19, PRR5, PRRT2, PRSS41, PRXL2A, PRXL2C, PSEN2, PSME1, PSTPIP2, PTDSS1, PTER,
PTGDS, PTGES3L-AARSD1, PTP4A3, PTPN3, PTPRS, PXMP2, PXYLP1, PYGB, PYGL, QTMAN, RAB21, RAB33A, RAB3A, RAB40A, RAB40AL, RAB40B, RABAC1, RABGGTA, RABL3, RALGDS, RANGRF, RAP1GAP, RAPGEF4, RASL10B, RAVER2,
RBFA, RBM24, RBM38, RBPMS, RCAN2, RCOR3, REEP1, REEP6, RETREG1, RETSAT, RFC2, RFNG, RFX5, RFXANK, RGMA, RGS11, RGS2, RGS6, RGS7BP, RHBDD1, RHCE, RHD, RHOBTB1, RHOBTB2, RHOT2,
RHPN2, RHPN2P1, RILP, RILPL1, RIPOR2, RMC1, RMDN2, RMND1, RNF122, RNF123, RNF128, RNF135, RNF144B, RNF207, RPA1, RPA2, RPAP2, RPL3L, RPP14, RPS6KA2, RTCB, RTN4R, RXRA, RXRG, SAP130,
SARS2, SAT2, SCHIP1, SCN10A, SCN4A, SCN4B, SCN5A, SCRN1, SCRN3, SCUBE2, SDHAF3, SDHC, SDHD, SDSL, SEC31B, SELENBP1, SELENOO, SELL, SEMA6C, SEPTIN9, SERGEF, SERINC2, SERINC5, SGCG, SGSH,
SH3KBP1, SH3RF2, SHC4, SHISA3, SIAH1, SIK2, SIK3, SIPA1L2, SIRAL1, SIRT5, SIX5, SLC11A2, SLC12A4, SLC12A9, SLC16A6, SLC17A7, SLC17A9, SLC19A1, SLC20A2, SLC22A3, SLC22A5, SLC25A10, SLC25A12, SLC25A13, SLC25A14,
SLC25A22, SLC25A23, SLC25A3, SLC25A34, SLC25A4, SLC25A42, SLC25A5, SLC26A6, SLC27A1, SLC27A4, SLC2A1, SLC2A12, SLC2A4, SLC35E1, SLC35E3, SLC35G1, SLC35H1, SLC36A2, SLC37A3, SLC37A4, SLC38A1, SLC38A3, SLC38A4, SLC3A1, SLC41A3,
SLC44A1, SLC44A2, SLC46A1, SLC46A3, SLC49A4, SLC4A3, SLC4A4, SLC5A10, SLC66A1, SLC6A17, SLC6A8, SLC7A1, SLC7A2, SLC7A4, SLC7A5, SLC7A6, SLC8A1, SLC9A2, SLC9A4, SLC9A8, SLCO3A1, SMAD9, SMARCD1, SMIM14, SMIM29,
SMPX, SMTN, SMTNL2, SMYD1, SMYD3, SNAP47, SND1, SNTA1, SNX24, SORBS1, SORBS2, SORD, SOX15, SPAG8, SPATA20, SPEG, SPINT2, SPSB1, SPTA1, SPTB, SPTSSA, SRL, SSPN, ST3GAL2, ST3GAL3,
ST3GAL4, ST3GAL5, ST6GALNAC6, STARD3, STARD7, STARD8, STAT5A, STAT5B, STC2, STK32B, STOM, STRIP2, STX12, SUPT3H, SVIL, SWI5, SYK, SYNE3, SYNGR1, SYNJ2, SYNPO2L, SYT3, TAB1, TACC2, TACO1,
TAMM41, TANGO2, TANGO6, TARBP2, TBC1D10C, TBC1D16, TBC1D22A, TBC1D4, TBCD, TBX5, TCAP, TCHHL1, TCP11L2, TCTN2, TESC, TG, TGIF2, THEM4, THEM6, THNSL2, THOC6, THRA, TIGAR, TIMCC, TIMM17A,
TIMM8B, TLE2, TLN2, TM9SF1, TMEM106C, TMEM109, TMEM117, TMEM131L, TMEM135, TMEM144, TMEM147, TMEM169, TMEM182, TMEM201, TMEM222, TMEM230, TMEM25, TMEM267, TMEM268, TMEM35B, TMEM37, TMEM38A, TMEM50B, TMEM53, TMEM63A,
TMEM65, TMEM86A, TMEM8B, TMEM9, TMEM94, TMOD1, TMOD4, TMT1A, TMTC1, TNFAIP8, TNNC1, TNNI3, TNNT2, TOGARAM2, TOM1, TOM1L1, TOX3, TP53INP2, TPO, TRABD2B, TRAK1, TRAPPC1, TRAPPC2L, TRIM35, TRIM55,
TRIM68, TRIP10, TRIP4, TRMT2B, TRMT5, TRNAU1AP, TSC22D3, TSEN34, TSFM, TSPAN15, TSPAN3, TSPAN9, TSPYL4, TSSK1A, TSSK1B, TTC12, TTC13, TTC34, TTC38, TTC7A, TTI1, TTLL1, TWF2, TWSG1, TXLNB,
UBAC2, UBAP2, UBE2D1, UBE3B, UCHL1, UCP2, UNG, UQCRFS1, UQCRFS1P1, UQCRH, UQCRHL, USE1, USP13, USP2, VAC14, VAMP1, VDAC1, VGLL2, VLDLR, VNN1, VPS35L, VPS37B, VPS8, VSIG4, VTI1B,
WARS2, WDFY1, WDR11, WDR13, WDR83, WDR83OS, WFS1, WIPI1, WNK2, WNK4, WNT2, WNT5A, WNT5B, WWOX, XK, YBX3, YIPF1, YIPF7, ZBTB8A, ZCCHC10, ZDHHC12, ZDHHC16, ZDHHC3, ZDHHC9, ZFAND4,
ZFAND6, ZFPM2, ZFYVE21, ZFYVE27, ZHX2, ZMIZ1, ZMYM3, ZNF18, ZNF22, ZNF251, ZNF316, ZNF358, ZNF367, ZNF395, ZNF414, ZNF446, ZNF496, ZNF710, ZNF76, ZNF775, ZNF784, ZNF827, ZRANB3, ZSCAN20, ZSWIM9

Gene list: Genes Down-Regulated In Expression In The Heart Of Mice Inducibly Expressing Celf1 For 72 H GSE56185
Study: GSE56185
